Set: BE-61-OB65_0.1uM
Species: Homo sapiens
Database: Harmonizome dataset NIBR DRUG-seq U2OS MoA Box Gene Expression Profiles
Description: Dose=0.1uM, 2-(Pyridin-4-Ylmethylamino)-~{n}-[3-(Trifluoromethyl)phenyl]benzamide, Angiogenesis Inhibitors;VEGFR-2 (FLK-1/KDR) Inhibitors;VEGFR-3 (FLT4) Inhibitors;Inhibitors of Signal Transduction Pathways targeting FLT4, KDR (Novartis, 6398883)
Link: https://pubchem.ncbi.nlm.nih.gov/compound/6398883
Set type: drug perturbation
Association: gene-drug perturbation associations by differential expression of gene following drug perturbation
Measurement: gene expression by RNA-seq

Increased expression (10):
GAPDH, TMSB10, RPS18, UNCX, OAZ1, VPS4A, RPS28, ZNF90, PPIH, TRAP1

Decreased expression (2):
RYK, TAF1C
